Set: alitretinoin rattus norvegicus gpl85 gse3952 chdir
Species: Rattus norvegicus
Database: Enrichr library Drug Perturbations from GEO 2014
Study: GSE3952
Set type: genes differentially expressed after treatment with a drug or compound
Resource: http://www.ncbi.nlm.nih.gov/geo/

Up-regulated or higher (114):
- C4b (complement C4B)
- Krt18 (keratin 18)
- mt-Nd1 (NADH dehydrogenase 1, mitochondrial)
- Ghr (growth hormone receptor)
- Cyp1a2 (cytochrome P450, family 1, subfamily a, polypeptide 2)
- Sds (serine dehydratase)
- C1r (complement C1r)
- Insig1 (insulin induced gene 1)
- Cpa1 (carboxypeptidase A1)
- Ugt1a5 (UDP glucuronosyltransferase family 1 member A5)
- Apoc4 (apolipoprotein C4)
- Rps26 (ribosomal protein S26)
- Ftl1 (ferritin light chain 1)
- Sord (sorbitol dehydrogenase)
- Ces1d (carboxylesterase 1D)
- Psme1 (proteasome activator subunit 1)
- Aldh3a2 (aldehyde dehydrogenase 3 family, member A2)
- Tf (transferrin)
- Myl6b (myosin light chain 6B)
- Actb (actin, beta)
- Sult1b1 (sulfotransferase family 1B member 1)
- Cyp2e1 (cytochrome P450, family 2, subfamily e, polypeptide 1)
- Rps18l5 (ribosomal protein S18-like 5)
- Ces1c (carboxylesterase 1C)
- Mif (macrophage migration inhibitory factor)
- Actg1 (actin, gamma 1)
- Ubc (ubiquitin C)
- Ddt (D-dopachrome tautomerase)
- B2m (beta-2 microglobulin)
- Cyb5a (cytochrome b5 type A)
- Cyp2d5 (cytochrome P450, family 2, subfamily d, polypeptide 5)
- Aldh1a7 (aldehyde dehydrogenase family 1, subfamily A7)
- Serpina1 (serpin family A member 1)
- Sult2a1 (sulfotransferase family 2A member 1)
- Hsp90aa1 (heat shock protein 90 alpha family class A member 1)
- Arg1 (arginase 1)
- Ugt2b37 (UDP-glucuronosyltransferase 2 family, member 37)
- mt-Nd2 (NADH dehydrogenase 2, mitochondrial)
- Mug1 (murinoglobulin 1)
- Uox (urate oxidase)
- Tat (tyrosine aminotransferase)
- Cebpb (CCAAT/enhancer binding protein beta)
- Alb (albumin)
- Pex14 (peroxisomal biogenesis factor 14)
- Apoc1 (apolipoprotein C1)
- Apoa2 (apolipoprotein A2)
- Sult2a2 (sulfotransferase family 2A, dehydroepiandrosterone (DHEA)-preferring, member 2)
- Cdo1 (cysteine dioxygenase type 1)
- Aldob (aldolase, fructose-bisphosphate B)
- Rpl8 (ribosomal protein L8)
- Slc41a2 (solute carrier family 41 member 2)
- Sult2a6 (sulfotransferase family 2A, dehydroepiandrosterone (DHEA)-preferring, member 6)
- Asl (argininosuccinate lyase)
- Tmbim6 (transmembrane BAX inhibitor motif containing 6)
- CRA
- Thrsp (thyroid hormone responsive)
- Spp2 (secreted phosphoprotein 2)
- P2ry2 (purinergic receptor P2Y2)
- Pigr (polymeric immunoglobulin receptor)
- Rpl18a (ribosomal protein L18A)
- Ephx1 (epoxide hydrolase 1)
- Por (cytochrome p450 oxidoreductase)
- Fdps (farnesyl diphosphate synthase)
- Rbp4 (retinol binding protein 4)
- Gstm2 (glutathione S-transferase mu 2)
- mt-Co1 (cytochrome c oxidase I, mitochondrial)
- Aldh2 (aldehyde dehydrogenase 2 family member)
- Acsl5 (acyl-CoA synthetase long-chain family member 5)
- Apoe (apolipoprotein E)
- Clu (clusterin)
- Cyp2d2 (cytochrome P450, family 2, subfamily d, polypeptide 2)
- Cyp7a1 (cytochrome P450 family 7 subfamily A member 1)
- RT1-S3 (RT1 class Ib, locus S3)
- Cyp27a1 (cytochrome P450, family 27, subfamily a, polypeptide 1)
- Ahsg (alpha-2-HS-glycoprotein)
- Pzp2 (PZP alpha-2-macroglobulin like 2)
- SLCO1A2
- Ubb (ubiquitin B)
- Gsta3 (glutathione S-transferase alpha 3)
- Gamt (guanidinoacetate N-methyltransferase)
- Hsd17b2 (hydroxysteroid (17-beta) dehydrogenase 2)
- Hspa8 (heat shock protein family A (Hsp70) member 8)
- Ugt1a1 (UDP glucuronosyltransferase family 1 member A1)
- Hpd (4-hydroxyphenylpyruvate dioxygenase)
- Tst (thiosulfate sulfurtransferase)
- Cyp2c23 (cytochrome P450, family 2, subfamily c, polypeptide 23)
- mt-Co2 (cytochrome c oxidase II, mitochondrial)
- Hsp90ab1 (heat shock protein 90 alpha family class B member 1)
- Cyp2d3 (cytochrome P450, family 2, subfamily d, polypeptide 3)
- Cyp2c7l1 (cytochrome P450, family 2, subfamily c, polypeptide 7 like 1)
- Gstm1 (glutathione S-transferase mu 1)
- Tmt1b (thiol methyltransferase 1B)
- Comt (catechol-O-methyltransferase)
- Cyp3a23-3a1 (cytochrome P450, family 3, subfamily a, polypeptide 23-polypeptide 1)
- Mgst1 (microsomal glutathione S-transferase 1)
- mt-Co3 (cytochrome c oxidase III, mitochondrial)
- Sqstm1 (sequestosome 1)
- Cps1 (carbamoyl-phosphate synthase 1)
- Pck1 (phosphoenolpyruvate carboxykinase 1)
- Serpina3c (serine (or cysteine) proteinase inhibitor, clade A, member 3C)
- Cyp2a1 (cytochrome P450, family 2, subfamily a, polypeptide 1)
- mt-Nd4 (NADH dehydrogenase 4, mitochondrial)
- Hspa5 (heat shock protein family A (Hsp70) member 5)
- mt-Cytb (cytochrome b, mitochondrial)
- Acly (ATP citrate lyase)
- Errfi1 (ERBB receptor feedback inhibitor 1)
- Gsta5 (glutathione S-transferase alpha 5)
- LOC687048
- Ttr (transthyretin)
- Gc (vitamin D binding protein)
- Csad (cysteine sulfinic acid decarboxylase)
- mt-Nd5 (NADH dehydrogenase 5, mitochondrial)
- Ugt2b1 (UDP glucuronosyltransferase 2 family, polypeptide B1)
- Cd63 (Cd63 molecule)

Down-regulated or lower (167):
Aadat, Abcd3, Acadl, Acadm, Acox2, Acsl1, Adh1c, Afm, Agt, Agtr1a, Agxt, Akr1c14, Alb, Aldob, Amacr, Ambp, Apcs, Apoa1, Apoa4, Apob, Apoc3, Asgr1, Asgr2, Ass1, Atp5f1b,
Atp5f1e, Atp5pb, Atp5po, Avpr1a, Bdh1, Bhmt, Bsg, C9, Calr, Cd36, Cfb, Cox4i1, Cox5a, Cox5b, Cox6a1, Cox7a2, Cox7b, Cox8a, Coxfa4, Crp, Ctsc, Cyc1, Cycs, Cyp2b3, Cyp2c22,
Cyp2c6, Cyp2e1, Cyp3a9, Eef2, Eif4a2, Eif4ebp1, Eno1, F10, F2, Fabp1, Fabp6, Fau, Fbp1, Fcgrt, Fdx1, Fga, Fgb, Fgg, Fn1, Fth1, G6pc1, Gapdh, Gjb1, Glud1, Glul,
Gnmt, Got2, Gpx1, Gulo, Hba-a2, Hbb-b1, Hmgcs1, Hmgcs2, Hp, Hpx, Hsd17b6, Hspd1, Hspe1, Igfbp2, Itih4, Kctd13, Klkb1, Kmo, Kng1, Kynu, Lcat, Ldha, Lipa,
Lipc, Hbbl1, LOC100361879, LOC100363106, Rpl19l4, LOC100366233, LOC501503, Ndufs6, Mbl1, Mdh1, Mdh2, Mpc1, mt-Atp6, Mt1a, Mug1, Ndrg2, Ndufa6, Ndufab1, Ndufc1, Oat, Oaz1, Or10al5b, Orm1, Otc, Pah,
Pcbd1, Pemt, Pgk1, Plg, Plin2, Pon1, Ppdpf, Ppia, Ppib, Prdx1, Prlr, Psmb4, Rbp4, Cd36l1, Rida, Rpl17-ps1, Rpl23, Rpl26, Rpl30, Rpl31, Rpl32-ps3, Rpl9, Rplp0, Rplp2, Rps21,
Rps27a, Rps3a, Rps6, Rps8, Rup2, Sdc4, Serpina3n, Serpina4, Slc25a5, Slc28a2, Spink1, Srd5a1, Sult1a1, Sult1c3, Tpt1, Uqcr11, Uqcrc2, Uqcrfs1, Vtn
